# 0179445-0000-4289

Organism: Homo sapiens
Source: Harmonizome dataset CMAP Signatures of Differentially Expressed Genes for Small Molecules
Set type: small molecule perturbation
Association: gene-small molecule associations by differential expression of gene following small molecule perturbation
Measurement: gene expression by microarray

Increased expression (98):
- LENEP (lens epithelial protein)
- SLC7A11 (solute carrier family 7 member 11)
- PLEKHG3 (pleckstrin homology and RhoGEF domain containing G3)
- LAMB4 (laminin subunit beta 4)
- TNFRSF9 (TNF receptor superfamily member 9)
- NCLN (nicalin)
- OAS1 (2'-5'-oligoadenylate synthetase 1)
- ROR1 (ROR family WNT receptor 1)
- DHRS9 (dehydrogenase/reductase 9)
- EDN1 (endothelin 1)
- GLE1 (GLE1 RNA export mediator)
- S1PR1 (sphingosine-1-phosphate receptor 1)
- ASPH (aspartate beta-hydroxylase)
- RUNDC3A (RUN domain containing 3A)
- SLC35F5 (solute carrier family 35 member F5)
- CACNG4 (calcium voltage-gated channel auxiliary subunit gamma 4)
- HNRNPD (heterogeneous nuclear ribonucleoprotein D)
- GPR107 (G protein-coupled receptor 107)
- LINC00115 (long independently transcribed non-coding RNA 115)
- OSBP2 (oxysterol binding protein 2)
- MAP3K9 (mitogen-activated protein kinase kinase kinase 9)
- KCNG1 (potassium voltage-gated channel modifier subfamily G member 1)
- CLDN8 (claudin 8)
- APOH (apolipoprotein H)
- BRF1 (BRF1 general transcription factor IIIB subunit)
- ARHGAP35 (Rho GTPase activating protein 35)
- SEMA3D (semaphorin 3D)
- DNMT3A (DNA methyltransferase 3 alpha)
- CCL22 (C-C motif chemokine ligand 22)
- ADAM22 (ADAM metallopeptidase domain 22)
- PTGS2 (prostaglandin-endoperoxide synthase 2)
- RRP1B (ribosomal RNA processing 1B)
- SLC30A5 (solute carrier family 30 member 5)
- PBRM1 (polybromo 1)
- PTGDS (prostaglandin D2 synthase)
- CYP1B1 (cytochrome P450 family 1 subfamily B member 1)
- GPM6B (glycoprotein M6B)
- ARHGEF15 (Rho guanine nucleotide exchange factor 15)
- REEP2 (receptor accessory protein 2)
- PLEKHM1 (pleckstrin homology and RUN domain containing M1)
- MED18 (mediator complex subunit 18)
- NSD3 (nuclear receptor binding SET domain protein 3)
- ELK4 (ETS transcription factor ELK4)
- PKP3 (plakophilin 3)
- CLDN17 (claudin 17)
- ABL2 (ABL proto-oncogene 2, non-receptor tyrosine kinase)
- BMP2K (BMP2 inducible kinase)
- RIMS2 (regulating synaptic membrane exocytosis 2)
- CAPZB (capping actin protein of muscle Z-line subunit beta)
- CTRC (chymotrypsin C)
- NCOA2 (nuclear receptor coactivator 2)
- DKFZP434C153
- JAM2 (junctional adhesion molecule 2)
- FBXW10B (F-box and WD repeat domain containing 10B)
- CLTA (clathrin light chain A)
- SFTPB (surfactant protein B)
- GRTP1 (growth hormone regulated TBC protein 1)
- THSD4 (thrombospondin type 1 domain containing 4)
- SMARCA2 (SWI/SNF related BAF chromatin remodeling complex subunit ATPase 2)
- SENP6 (SUMO specific peptidase 6)
- GTF3C2 (general transcription factor IIIC subunit 2)
- GPR17 (G protein-coupled receptor 17)
- FOXN2 (forkhead box N2)
- ZZEF1 (zinc finger ZZ-type and EF-hand domain containing 1)
- ANTXR1 (ANTXR cell adhesion molecule 1)
- ADGRF1 (adhesion G protein-coupled receptor F1)
- TMPRSS15 (transmembrane serine protease 15)
- OPN1SW (opsin 1, short wave sensitive)
- SHOX2 (SHOX homeobox 2)
- ELF1 (E74 like ETS transcription factor 1)
- GRIK3 (glutamate ionotropic receptor kainate type subunit 3)
- ERG28 (ergosterol biosynthesis 28 homolog)
- SETDB1 (SET domain bifurcated histone lysine methyltransferase 1)
- AMPD3 (adenosine monophosphate deaminase 3)
- ALOX15B (arachidonate 15-lipoxygenase type B)
- ADGRE3 (adhesion G protein-coupled receptor E3)
- DOK4 (docking protein 4)
- RHOBTB3 (Rho related BTB domain containing 3)
- CYP3A5 (cytochrome P450 family 3 subfamily A member 5)
- RCE1 (Ras converting CAAX endopeptidase 1)
- AFF1 (ALF transcription elongation factor 1)
- GABRQ (gamma-aminobutyric acid type A receptor subunit theta)
- ZNF749 (zinc finger protein 749)
- PDGFRA (platelet derived growth factor receptor alpha)
- HPS1 (HPS1 biogenesis of lysosomal organelles complex 3 subunit 1)
- CLEC3B (C-type lectin domain family 3 member B)
- VAMP5 (vesicle associated membrane protein 5)
- SLC6A6 (solute carrier family 6 member 6)
- KLHL20 (kelch like family member 20)
- ALDOB (aldolase, fructose-bisphosphate B)
- RUNX1 (RUNX family transcription factor 1)
- TLE4 (TLE family member 4, transcriptional corepressor)
- TRIO (trio Rho guanine nucleotide exchange factor)
- NUP160 (nucleoporin 160)
- BCL2L14 (BCL2 like 14)
- GPR52 (G protein-coupled receptor 52)
- CYP2C19 (cytochrome P450 family 2 subfamily C member 19)
- MAPK10 (mitogen-activated protein kinase 10)

Decreased expression (98):
FAM86B1 FAM86C1P CEP295 MKS1 MDC1 TLN1 ZNF324 ACTMAP MXD3 RPP25 GTPBP2 TINAGL1 WHRN MTMR11 SLC9A8 RBM15B PAK3 TFAP4 PRSS16 GABBR1 CENPI PREB MCRS1 DENND4B BAP1
DNAJB2 FANCF CUL9 OSMR RABGGTA BRIP1 PRIM1 CDT1 KNTC1 ADAMTS3 PYCR3 CSTF3 PRICKLE3 KLHL36 MAGEF1 CFAP44 PCOLCE NFKBIL1 NTSR1 NDE1 LINC00339 CASP8AP2 GINS4 DNAAF11 CDCA3
LMNB1 POLA2 ADAT1 PRAMEF11 C9orf40 CBX8 METTL1 CYREN FZD3 PAGR1 BTBD8 HSD17B8 PCYOX1L ALPK1 HOXB13 JMJD4 ASPSCR1 SLC2A10 ASF1B MORC2 KDM4D FANCE TMEM185B PRR3 TENM4
WDR19 OGDH HDAC4 ZNF652 RHPN1-AS1 IL10RB PSRC1 SMUG1 ZNF76 XRCC2 GTF2H3 TAGLN3 H1-0 PAIP2B POLM MAVS CABYR NECAB3 H2AC11 CENPB KRCC1 DNAJC22 ANKRA2
